Gene list: CPC006 A549 6H-tpca-1-10.0
Species: Homo sapiens
Database: Enrichr library LINCS L1000 Chem Pert
Set type: genes differentially expressed after treatment with a drug or compound
Resource: https://clue.io/

Up-regulated or higher (111):
- AAMDC (adipogenesis associated Mth938 domain containing)
- ADH5 (alcohol dehydrogenase 5 (class III), chi polypeptide)
- ADSL (adenylosuccinate lyase)
- AFF1 (ALF transcription elongation factor 1)
- AK2 (adenylate kinase 2)
- AP2S1 (adaptor related protein complex 2 subunit sigma 1)
- APMAP (adipocyte plasma membrane associated protein)
- ARHGEF3 (Rho guanine nucleotide exchange factor 3)
- ARID3B (AT-rich interaction domain 3B)
- ARID5A (AT-rich interaction domain 5A)
- ASMT (acetylserotonin O-methyltransferase)
- ASMTL (acetylserotonin O-methyltransferase like)
- ASRGL1 (asparaginase and isoaspartyl peptidase 1)
- BAP1 (BRCA1 associated deubiquitinase 1)
- BBLN (bublin coiled coil protein)
- BEX4 (brain expressed X-linked 4)
- C5 (complement C5)
- CCDC30 (coiled-coil domain containing 30)
- CCDC81 (coiled-coil domain containing 81)
- CCL25 (C-C motif chemokine ligand 25)
- CD163 (CD163 molecule)
- CD40 (CD40 molecule)
- CDC14B (cell division cycle 14B)
- CDH3 (cadherin 3)
- CEP76 (centrosomal protein 76)
- CLEC4A (C-type lectin domain family 4 member A)
- CNTN1 (contactin 1)
- COL8A2 (collagen type VIII alpha 2 chain)
- COQ8A (coenzyme Q8A)
- CROCC (ciliary rootlet coiled-coil, rootletin)
- CRTC1 (CREB regulated transcription coactivator 1)
- CRTC3 (CREB regulated transcription coactivator 3)
- CYP2W1 (cytochrome P450 family 2 subfamily W member 1)
- DHX9 (DExH-box helicase 9)
- EDA2R (ectodysplasin A2 receptor)
- ENPP1 (ectonucleotide pyrophosphatase/phosphodiesterase 1)
- ENSA (endosulfine alpha)
- EPN2 (epsin 2)
- EPOR (erythropoietin receptor)
- ERC2 (ELKS/RAB6-interacting/CAST family member 2)
- FBXO9 (F-box protein 9)
- FFAR2 (free fatty acid receptor 2)
- FSCN1 (fascin actin-bundling protein 1)
- GRID2 (glutamate ionotropic receptor delta type subunit 2)
- H2BC4 (H2B clustered histone 4)
- HBB (hemoglobin subunit beta)
- HCFC2 (host cell factor C2)
- HCG4B (HLA complex group 4B)
- HDGFL3 (HDGF like 3)
- HEY1 (hes related family bHLH transcription factor with YRPW motif 1)
- HLF (HLF transcription factor, PAR bZIP family member)
- HSD17B11 (hydroxysteroid 17-beta dehydrogenase 11)
- IL22RA1 (interleukin 22 receptor subunit alpha 1)
- INF2 (inverted formin 2)
- ING1 (inhibitor of growth family member 1)
- IRS4 (insulin receptor substrate 4)
- JUN (Jun proto-oncogene, AP-1 transcription factor subunit)
- KAT6A (lysine acetyltransferase 6A)
- KLF3-AS1 (KLF3 antisense RNA 1)
- LDLRAP1 (low density lipoprotein receptor adaptor protein 1)
- MAIP1 (matrix AAA peptidase interacting protein 1)
- MAP3K7 (mitogen-activated protein kinase kinase kinase 7)
- MAPKBP1 (mitogen-activated protein kinase binding protein 1)
- MNAT1 (MNAT1 component of CDK activating kinase)
- MRPL24 (mitochondrial ribosomal protein L24)
- NPAS1 (neuronal PAS domain protein 1)
- NPEPL1 (aminopeptidase like 1)
- NPRL3 (NPR3 like, GATOR1 complex subunit)
- NQO2 (N-ribosyldihydronicotinamide:quinone dehydrogenase 2)
- PGGHG (protein-glucosylgalactosylhydroxylysine glucosidase)
- PKP3 (plakophilin 3)
- PLSCR2 (phospholipid scramblase 2)
- PLXDC1 (plexin domain containing 1)
- PLXNA1 (plexin A1)
- PODXL (podocalyxin like)
- PPP1R14B (protein phosphatase 1 regulatory inhibitor subunit 14B)
- PRKAG2 (protein kinase AMP-activated non-catalytic subunit gamma 2)
- PRX (periaxin)
- PTBP2 (polypyrimidine tract binding protein 2)
- REEP4 (receptor accessory protein 4)
- REG1CP (regenerating family member 1 gamma, pseudogene)
- RFPL2 (ret finger protein like 2)
- RFX1 (regulatory factor X1)
- RGS5 (regulator of G protein signaling 5)
- RIMS2 (regulating synaptic membrane exocytosis 2)
- RNASEH2A (ribonuclease H2 subunit A)
- RPL18 (ribosomal protein L18)
- RREB1 (ras responsive element binding protein 1)
- SCYL3 (SCY1 like pseudokinase 3)
- SERPINB13 (serpin family B member 13)
- SHB (SH2 domain containing adaptor protein B)
- SIKE1 (suppressor of IKBKE 1)
- SLC22A1 (solute carrier family 22 member 1)
- SLC29A1 (solute carrier family 29 member 1 (Augustine blood group))
- SLC30A10 (solute carrier family 30 member 10)
- SLC38A6 (solute carrier family 38 member 6)
- SLC3A2 (solute carrier family 3 member 2)
- SNCA (synuclein alpha)
- SOX11 (SRY-box transcription factor 11)
- SPINK2 (serine peptidase inhibitor Kazal type 2)
- SPPL2B (signal peptide peptidase like 2B)
- SQLE (squalene epoxidase)
- SRC (SRC proto-oncogene, non-receptor tyrosine kinase)
- SRPK3 (SRSF protein kinase 3)
- SSTR3 (somatostatin receptor 3)
- STX1A (syntaxin 1A)
- SYT11 (synaptotagmin 11)
- TLCD3A (TLC domain containing 3A)
- TOPBP1 (DNA topoisomerase II binding protein 1)
- TRIM13 (tripartite motif containing 13)
- VAPB (VAMP associated protein B and C)

Down-regulated or lower (42):
- ABHD2 (abhydrolase domain containing 2, acylglycerol lipase)
- AGO2 (argonaute RISC catalytic component 2)
- AHNAK (AHNAK nucleoprotein)
- AKR1C3 (aldo-keto reductase family 1 member C3)
- AMDHD2 (amidohydrolase domain containing 2)
- AQP1 (aquaporin 1 (Colton blood group))
- ARID5B (AT-rich interaction domain 5B)
- ATF7IP (activating transcription factor 7 interacting protein)
- ATG9A (autophagy related 9A)
- ATP5F1D (ATP synthase F1 subunit delta)
- BIN2 (bridging integrator 2)
- BZW1 (basic leucine zipper and W2 domains 1)
- C2 (complement C2)
- C6orf62 (chromosome 6 open reading frame 62)
- CALCB (calcitonin related polypeptide beta)
- CHL1 (cell adhesion molecule L1 like)
- CLDN7 (claudin 7)
- CREB3L1 (cAMP responsive element binding protein 3 like 1)
- DCUN1D4 (defective in cullin neddylation 1 domain containing 4)
- DICER1 (dicer 1, ribonuclease III)
- DNASE1L1 (deoxyribonuclease 1 like 1)
- DUSP1 (dual specificity phosphatase 1)
- EML3 (EMAP like 3)
- ETF1 (eukaryotic translation termination factor 1)
- GRIN1 (glutamate ionotropic receptor NMDA type subunit 1)
- GYG2 (glycogenin 2)
- HLA-DRB6 (major histocompatibility complex, class II, DR beta 6 (pseudogene))
- HOMER2 (homer scaffold protein 2)
- HTR5A (5-hydroxytryptamine receptor 5A)
- IL16 (interleukin 16)
- IL1B (interleukin 1 beta)
- LDAH (lipid droplet associated hydrolase)
- NRAS (NRAS proto-oncogene, GTPase)
- NUP50 (nucleoporin 50)
- PELO (pelota mRNA surveillance and ribosome rescue factor)
- PPWD1 (peptidylprolyl isomerase domain and WD repeat containing 1)
- SH3BP5 (SH3 domain binding protein 5)
- SYK (spleen associated tyrosine kinase)
- TGM4 (transglutaminase 4)
- TMEM267 (transmembrane protein 267)
- XBP1 (X-box binding protein 1)
- ZNF83 (zinc finger protein 83)
